AA-27-LG62_10uM
Homo sapiens, Harmonizome dataset NIBR DRUG-seq U2OS MoA Box Gene Expression Profiles

Dose=10uM, Raloxifene, ENG Expression Enhancers;ACVRL1 Expression Enhancers;Selective Estrogen Receptor Modulators (SERM) targeting ENG (Novartis, 5035)

Link: https://pubchem.ncbi.nlm.nih.gov/compound/5035
Set type: drug perturbation
Association: gene-drug perturbation associations by differential expression of gene following drug perturbation
Measurement: gene expression by RNA-seq

Increased expression (30):
- FTL (ferritin light chain)
- FTH1 (ferritin heavy chain 1)
- MT1E (metallothionein 1E)
- RPS2 (ribosomal protein S2)
- TUBB6 (tubulin beta 6 class V)
- FDFT1 (farnesyl-diphosphate farnesyltransferase 1)
- SH3BGRL3 (SH3 domain binding glutamate rich protein like 3)
- SH3D19 (SH3 domain containing 19)
- RACK1 (receptor for activated C kinase 1)
- ITM2C (integral membrane protein 2C)
- DHCR7 (7-dehydrocholesterol reductase)
- ATF4 (activating transcription factor 4)
- FASN (fatty acid synthase)
- TMSB10 (thymosin beta 10)
- SERF2 (small EDRK-rich factor 2)
- DHCR24 (24-dehydrocholesterol reductase)
- TPT1 (tumor protein, translationally-controlled 1)
- TARDBP (TAR DNA binding protein)
- SQSTM1 (sequestosome 1)
- SLC25A39 (solute carrier family 25 member 39)
- MSMO1 (methylsterol monooxygenase 1)
- YBX3 (Y-box binding protein 3)
- MT2A (metallothionein 2A)
- HEBP2 (heme binding protein 2)
- MT1H (metallothionein 1H)
- KLHL21 (kelch like family member 21)
- RPL4 (ribosomal protein L4)
- SCD (stearoyl-CoA desaturase)
- CAV1 (caveolin 1)
- EGFL7 (EGF like domain multiple 7)

Decreased expression (68):
KRT17 MYL6 COX8A RPL18 LSM7 RPS5 RPS3 ATOX1 LGALS1 KRT75 CCT7 MRPL14 C12orf57 DTYMK TAGLN RPS15 PHPT1 RPL37A RPS16 RPS14 UBB NDUFAF8 ROMO1 UBE2C RPS28
RPS29 SF3B5 ANAPC11 RPL18A TPM1 VPS28 HNRNPD RPL36 POLR2L COX5B RPS9 NEDD8 RPS17 EIF6 PPIE UQCR11 TFDP1 MRPL30 NDUFB10 JPT1 SNRPA ATP5MC1 SNRPB RPS27 PDZD2
SERPINB6 NDUFA11 FAU HSD17B10 RPL8 RBP1 RPL39 RRM2 FOXP1 COX7A2 KRT10 LAMTOR4 CALM2 MRPL41 CENPM PTRHD1 ZNF90 MFAP2
